BRD-K08438266
Homo sapiens, Harmonizome dataset LINCS L1000 CMAP Chemical Perturbation Consensus Signatures

Set type: small molecule perturbation
Association: gene-small molecule associations by differential expression of gene following small molecule perturbation
Measurement: gene expression by L1000 assay

Increased expression (230):
RBM25, HSP90B2P, NUP62, ITGB5, RBM4B, STK25, PRCC, PPP2R1B, GMNN, CBR1, FAM193B, MTERF4, WDR59, RAD54B, RAF1, ASPM, TROAP, PSRC1, IKZF2, ATG4B, TMEM120B, CENPT, UBE2W, BACE1, MYH4,
CEACAM6, TBC1D2B, DDX41, PRR14L, SETD1B, NUP153, MAP3K5, SPP2, FASTKD1, EIF4E2, MAP3K4, MAPK1IP1L, ARMC9, BCLAF1, MDN1, TPX2, APMAP, CCNL2, RPA2, KLHL12, DHX16, XPO1, TGS1, PIP4K2B, PASK,
METTL17, KLHL3, SNORA21, MBD4, MORC3, DEPDC1, USP10, PLCB4, IFNA2, CAND2, SLC35A1, ANP32E, TMEM168, HMGB3, RFX7, NAXD, ZFY, TTK, CNOT6, SUPT16H, DLGAP5, CYP39A1, PSMC6, TOPORS, MRFAP1L1,
AUTS2, FOCAD, TNIP3, METTL16, GSTM3, PIAS3, LUC7L3, ATP10D, CYP3A7, BIRC5, SAR1B, GTF2E1, OTUD4, PKD1, ZCCHC14, ZKSCAN4, CHERP, TYW2, PCCA, STX6, TERF1, EED, ATP6V1A, RYK, TRIM21,
FOXN2, SSB, MLLT3, MAP3K9, GABRA4, ZNF460, PNISR, SLC30A5, CLINT1, NUP42, SLC22A3, ZSCAN31, ZNF550, POU4F1, HLTF, PRKAB2, MBL2, LARP4, SPG7, ZNF204P, ARHGAP11A, TFAP2A, GSE1, GRIK2, PRPF40A,
PLEKHF2, ZNF223, RANBP2, PRP4K, DCP2, SAC3D1, FMR1, INTS8, ZNF480, RBM26, F5, SMNDC1, IMPACT, PNN, ENY2, FOXI1, PRPF3, CCNB1, KRTAP5-9, ZNF587, OPN1SW, LPAL2, ZNF83, RPL17, PDCD10,
FUBP1, PAXBP1, DPY19L4, MN1, SHROOM2, CFTR, ESPL1, HPS5, HSD17B1, TMEM70, ZNF211, HNRNPH3, POMT1, AUP1, AP5M1, COPS7B, NTNG1, ACAD8, SH2D4A, ROBO1, CDK12, TIPRL, PBX3, ZSCAN9, AREL1,
ESRP2, ASIC2, ZNF214, GP6, UNC13B, CRMP1, RSBN1, KIAA1549L, VPS45, SIM1, AMT, SPTSSA, GCDH, NUDT21, SETMAR, CSAD, PSG5, API5, COPS4, PTDSS1, KIF2C, TNFRSF10D, DICER1, RNF8, CHTOP,
CFHR2, PRDM13, ITIH4, CDK1, BZW1, CLIC2, TIAL1, STAU2, FARP2, SHOX, MOB4, PREP, BUB1, ZBTB48, PSMA5, CNIH4, RANBP10, RECK, SULF1, NISCH, ELOC, CYP3A4, ANGPTL3, EPB41L5, TWSG1,
ALDH3B2, KNG1, TMEM242, CKAP5, ITIH3

Decreased expression (226):
RFC2, ZNF91, ATF3, TWF2, PARN, MAFF, PTN, PRR34, PDIA2, TTYH1, SOX9, DENND5B, CTNND2, ADGRG1, METRN, TBL1X, FOS, PMP22, SDF2L1, DDOST, OSBPL10, AFF2, RAB32, TAPBPL, PALLD,
EPM2A, MANF, RHOB, ZKSCAN1, SNCAIP, HS1BP3, TBX2, DNAJC1, NRXN1, TRIM9, NFATC1, KLF2, CHST11, IER3, CDH22, ESR2, AGAP2, HDAC4, GPRC5B, ZNF768, NR4A3, ESPN, KLF6, PDE4D, ANKRD1,
SLC52A2, FBN2, DIO3, EFCAB6, FLT1, NHERF4, BAG1, HRH2, LMAN1L, PDE1B, CNPPD1, CHRNB1, HES1, H1-0, LRRC23, GPR4, LIPF, DMTN, NUDT18, ST8SIA1, CD55, ADM2, HSPA1L, FKBP2, DUSP5,
ABHD14A, FOSL1, NR2F1, MCAM, NT5C, CPA4, FER, FBXL14, SLC25A13, BBOX1, LYZL6, PRKACG, WHRN, AMDHD2, EGR1, ERCC1, TSC22D1, ALDH1A3, PGF, SCN2B, SAT1, VPS35, TPT1, SIK1, WWOX,
TNFRSF21, RABAC1, JUND, SPRY2, TPPP, PLEKHA5, NME6, MORN1, TMC6, DNAJB2, HAAO, NDUFAF3, APOLD1, S100A11, UNKL, ZNF593, GNS, POLA1, FAM174C, LRP2BP, CLCN4, GSDMD, CEBPB, UPP1, CUBN,
LTBR, G6PC2, NRIP2, RSL1D1, KCNG1, S100A6, IL1B, RGS5, GTF3A, FAM107A, THEM6, TGFA, CCDC92, UPK3A, PLCL1, SLC25A37, CFAP70, GAST, ERP29, NFKBIA, SRPK2, SHARPIN, DAP3, PALM, CAVIN3,
TINAGL1, NDRG4, ADCK2, DNAAF8, HABP4, ACVR2B-AS1, TLE1, AGPAT4, CORO2B, ARHGEF2, FRZB, FN1, TMED3, PPARG, SLC35D2, ENPEP, LAX1, AVPI1, LRIG1, NACA4P, OSGIN1, IL1RAPL1, TRIM8, LHX1, FKBP6,
PPP1R15A, SFMBT1, CERS6, HEY2, PRUNE2, NMB, KBTBD11, GABRD, C6orf47, COL9A2, SLC50A1, LPP, FBRS, NR4A1, PEX10, TUBGCP4, ADGRE5, NDRG1, ARPC5L, CTBP2, TNFRSF14, ANKRD11, S100A10, OARD1, MAK,
CLDN4, FMNL1, ZNF430, MPI, FABP3, KCNK1, TSR3, CCDC69, H2AZ2, TRIOBP, CYB561D2, IL18BP, MICAL2, PTPRE, HPS1, LRRC17, MATN4, USP14, DNPEP, SIL1, TNS4, TRPV6, FSTL1, HEMK1, IGF2BP1,
AQP7
